Organism: Homo sapiens
Source: Enrichr library LINCS L1000 Chem Pert Consensus Sigs
Set type: genes differentially expressed after treatment with a drug or compound
Resource: https://maayanlab.cloud/sigcom-lincs/#/Download

Up-regulated or higher (246):
PLA2G2A, COQ8A, HAMP, PDLIM5, CFD, NAMPT, MAPK13, MAFB, PRR11, ACAA2, NPIPB3, APOBEC3A, VGLL4, TMEM45A, S100A14, PODXL, C1R, TNFRSF11B, CYP3A5, CDC25B, NRGN, PCSK1, CD9, CD14, DMXL2,
C3AR1, PDE4DIP, HLA-DPA1, COL11A1, TLR4, PCP4, PPL, PRKAR2B, RNASE2, CX3CR1, COX7A1, SERPINA1, PBX3, ENPP1, DLD, VAMP5, DES, CCN1, TMEM100, CAMK2N1, EPHB4, KANK1, CA2, ITGAM, ACTA1,
DST, SORBS1, COLEC12, SLC1A1, CLIC3, PITX1, LOX, SLC2A3, MRPL33, PTPRM, DSP, THOC7, TOP2A, APOB, SELENOP, RPS4Y1, BLNK, TFF1, NR1D2, SAT1, LMO3, AUTS2, APOA2, DUSP1, IFITM1,
MS4A4A, PFKL, SCG2, LCK, AKR1B10, BTG3, TNNT1, C1S, DUOX2, HSPB8, ALOX5, KRT13, LDB2, SDC2, S100A10, UBL3, LXN, OLFML3, POLR1D, PGAM1, TIMP3, ITGB7, CHRDL1, TF, PDGFRA,
LRP1, DEK, GTF2H3, SFRP1, UBL5, ZNF185, LAMB1, MNDA, PSMB9, LY6E, CLU, AZU1, RBP4, ABCC3, SAMSN1, EIF1AY, TPBG, PPP3CB, REG1A, TRIP6, XBP1, COL6A2, ADIRF, ADA, HSPB7,
TENM3, APOA1, MYL1, ACKR3, ACTC1, SERPINB2, MTMR11, LGALS3, FBXL5, MXRA7, ID3, HILPDA, SLC2A5, TCF7L2, TYROBP, TMEM14A, MFGE8, MYL6B, EMP1, IFRD1, RAB25, AKR1B1, CHST15, FLNA, PHACTR2,
EFNB2, LYVE1, MAMLD1, TNNC2, PIH1D1, ESD, ZMYM2, PLOD2, MS4A6A, SDHD, CCL4, PERP, TAGLN2, PTTG1, GPX3, NNT, STAB1, CYP1A2, JMJD6, NRN1, CST3, FCGBP, RCAN2, KRAS, NPEPL1,
GBP1, PPP2R5E, IL18, VSIG4, ADM, PFN2, CRYBG1, SLIT2, F13A1, SUCLA2, MMP9, RGS4, NDRG1, ECM1, MRTFB, NRCAM, SNX10, COG5, PLPP3, E2F2, MFAP5, IFITM2, CAP2, SERPING1, IRS2,
ARPP19, SAMD4A, FHL1, FGF13, SRSF5, SCD5, NME4, CRYAB, GLRX, LDOC1, HSPB1, UBQLN2, S100A8, ASPH, POLR2I, REG3A, SCRG1, DSTN, S100A13, UQCRC2, KDM5D, EPHA3, IGFBP5, BHMT2, C1QA,
NFKB2, IFITM3, TNNI2, TGFB1, S100A9, CXCL12, STC1, TPST2, ADGRE5, CALU, TPD52L1, PIK3R1, GRIA2, CAST, GSTO1, GBP2, IGSF1, TNC, NDUFA5, ATP8B1, IFIT3

Down-regulated or lower (245):
CRTC3, F2RL1, SAC3D1, STAU1, NVL, ABLIM1, NSDHL, OPLAH, PDZD8, CALB1, PPIH, IPO13, TRAF3, HOXD1, ITGAE, MSLN, JADE3, ALDH1A2, PLA2G7, NUP85, WT1, TSPAN8, CISH, CORO1B, PIP,
HNRNPU, PSAT1, DHCR24, PAEP, POLG2, HOXC6, SF3A2, SYNGR2, SPAG6, IDI1, CDK16, TMEM231, NFIC, CHD9, EIF5, WIPF1, PRPS2, CD1E, MAN2A1, WDR37, GALNT6, CCL2, DHCR7, SEC14L1, ACP5,
MYH11, IRAK1, SLC30A1, STAM, SLC3A1, STK10, MAP4K4, SCD, PTGS2, ACLY, NEFH, SORL1, PGLS, SQLE, TES, PTPRZ1, WAC, BHLHE41, AP2A2, SF3B1, MSMB, RUNX3, RAB32, HSPD1, KLK6,
BRD2, NFATC1, EZR, TESC, MAGEA1, MAGEA12, ASRGL1, FASTKD5, CHL1, ITPRID2, TFRC, REXO5, GATM, USP6NL, HSPA14, SOX2, KPNA6, TAPBP, EXOSC4, FA2H, ERGIC2, BCL3, SCGB2A1, SLC22A4, ACAT2,
ERCC1, YME1L1, EPHX1, CHAC1, EGR2, SFRP4, STXBP1, ALDH2, PRKCZ, IL1R1, RNF103, MARCKSL1, BDNF, ZNF281, CDC25A, LTF, PPOX, HNRNPL, FDPS, MMP10, FOSB, DACH1, ACSBG1, SHCBP1, PVALB,
CDR2L, FADS1, LAMP5, SLC39A8, FABP4, NR2F6, STEAP1, HECA, FTH1, SWAP70, TBC1D31, CHKA, SPAST, CTR9, SMC1A, FADS2, SCGB2A2, ALDH1A1, ATP6AP1, GSTP1, ZBTB18, BAD, MMP12, JPT1, POMZP3,
KMT5B, EHF, PIR, PLCL1, RELB, SH3BP4, RNF19B, FABP5, SCAND1, DRC9, IL6R, UGT8, CNDP2, WDTC1, SLC5A6, LAMP3, SLC47A1, ATP10D, MFSD12, TSPAN1, MTHFD2, SERINC5, FCRL2, ETNK1, DDX21,
FASN, ADO, SF3A1, MAGEA6, CPT1A, SECISBP2L, HMGCS2, NCOA6, MECOM, RPS6KA2, TNFRSF21, TOMM34, BCAM, FAM120A, AFG2B, BRMS1, P2RX5, CHST11, TMEM97, KIF13B, CCDC6, KMT5A, GALC, ALCAM, FMO1,
SMAD2, GCAT, IL6ST, MGLL, EIF5B, TMC5, PPFIA1, PIGA, OSBPL9, DOCK10, BRD4, MICAL2, UBE2S, FZD10, UBA1, PIKFYVE, CYP51A1, UCP2, CDC20, DPH2, MTA1, MAGEA3, NFATC3, SUV39H1, TFCP2,
POPDC3, HSD17B12, KDM3A, RBM39, NFKBIB, LAMC2, HS3ST1, MKNK2, ITGA6, DFFB, BIK, PLAAT3, CYP4B1, RBP1, MTUS1, HAL, DSC1, SLC7A11, CPM, HOXC10

Set: BG-1001
